Organism: Homo sapiens
Source: Enrichr library LINCS L1000 Chem Pert
Set type: genes differentially expressed after treatment with a drug or compound
Resource: https://clue.io/

Up-regulated or higher (18):
- ABL1 (ABL proto-oncogene 1, non-receptor tyrosine kinase)
- LOXL1 (lysyl oxidase like 1)
- CREBL2 (cAMP responsive element binding protein like 2)
- CA12 (carbonic anhydrase 12)
- AAGAB (alpha and gamma adaptin binding protein)
- DSG2 (desmoglein 2)
- DNAJC9 (DnaJ heat shock protein family (Hsp40) member C9)
- BAHD1 (bromo adjacent homology domain containing 1)
- CBFA2T2 (CBFA2/RUNX1 partner transcriptional co-repressor 2)
- NOTCH1 (notch receptor 1)
- DICER1 (dicer 1, ribonuclease III)
- NAXD (NAD(P)HX dehydratase)
- ITGBL1 (integrin subunit beta like 1)
- CFAP45 (cilia and flagella associated protein 45)
- ARHGAP28 (Rho GTPase activating protein 28)
- GNB5 (G protein subunit beta 5)
- CHRDL1 (chordin like 1)
- CDK2 (cyclin dependent kinase 2)

Down-regulated or lower (8):
- DUSP1 (dual specificity phosphatase 1)
- IFNA2 (interferon alpha 2)
- IFT81 (intraflagellar transport 81)
- INPP5D (inositol polyphosphate-5-phosphatase D)
- PDE4DIP (phosphodiesterase 4D interacting protein)
- PHC1 (polyhomeotic homolog 1)
- PPIA (peptidylprolyl isomerase A)
- TMEM267 (transmembrane protein 267)

Gene set: CPC001 VCAP 6H-u 18666a-10.0
